MK-8353_HepG2/C3A
Homo sapiens, Harmonizome dataset Tahoe Therapeutics Tahoe 100M Perturbation Atlas

MK-8353 perturbation in HepG2/C3A cell line (Tahoe Therapeutics)

Set type: drug perturbation
Association: gene-drug perturbation associations by differential expression of gene following drug perturbation
Measurement: gene expression by RNA-seq

Increased expression (100):
- SVIL (supervillin)
- ERRFI1 (ERBB receptor feedback inhibitor 1)
- ENO1 (enolase 1)
- HSP90AB1 (heat shock protein 90 alpha family class B member 1)
- IGFBP1 (insulin like growth factor binding protein 1)
- GBE1 (1,4-alpha-glucan branching enzyme 1)
- PDLIM5 (PDZ and LIM domain 5)
- AKAP12 (A-kinase anchoring protein 12)
- HIVEP2 (HIVEP zinc finger 2)
- SAMD4A (sterile alpha motif domain containing 4A)
- FAM107B (family with sequence similarity 107 member B)
- MBNL2 (muscleblind like splicing regulator 2)
- PLOD2 (procollagen-lysine,2-oxoglutarate 5-dioxygenase 2)
- GAPDH (glyceraldehyde-3-phosphate dehydrogenase)
- DSPP (dentin sialophosphoprotein)
- HSPD1 (heat shock protein family D (Hsp60) member 1)
- CRY1 (cryptochrome circadian regulator 1)
- MBNL1 (muscleblind like splicing regulator 1)
- FOXP1 (forkhead box P1)
- AHSG (alpha 2-HS glycoprotein)
- HSP90B1 (heat shock protein 90 beta family member 1)
- EXT1 (exostosin glycosyltransferase 1)
- RPS8 (ribosomal protein S8)
- SYNE1 (spectrin repeat containing nuclear envelope protein 1)
- TF (transferrin)
- PAWR (pro-apoptotic WT1 regulator)
- NPM1 (nucleophosmin 1)
- PABPC1 (poly(A) binding protein cytoplasmic 1)
- AFF1 (ALF transcription elongation factor 1)
- ERN1 (endoplasmic reticulum to nucleus signaling 1)
- ASPH (aspartate beta-hydroxylase)
- NEDD9 (neural precursor cell expressed, developmentally down-regulated 9)
- STK17A (serine/threonine kinase 17a)
- PTTG1IP (PTTG1 interacting protein)
- RPS12 (ribosomal protein S12)
- CCL20 (C-C motif chemokine ligand 20)
- PDIA6 (protein disulfide isomerase family A member 6)
- ARIH1 (ariadne RBR E3 ubiquitin protein ligase 1)
- PALLD (palladin, cytoskeletal associated protein)
- TXNRD1 (thioredoxin reductase 1)
- CPE (carboxypeptidase E)
- RPS6 (ribosomal protein S6)
- B2M (beta-2-microglobulin)
- SIK3 (SIK family kinase 3)
- ETS2 (ETS proto-oncogene 2, transcription factor)
- GAREM1 (GRB2 associated regulator of MAPK1 subtype 1)
- MYO1E (myosin IE)
- CRIM1 (cysteine rich transmembrane BMP regulator 1)
- PDIA3 (protein disulfide isomerase family A member 3)
- PLIN2 (perilipin 2)
- LIMS1 (LIM zinc finger domain containing 1)
- DSTN (destrin, actin depolymerizing factor)
- KIF21A (kinesin family member 21A)
- ATXN1 (ataxin 1)
- HSP90AA1 (heat shock protein 90 alpha family class A member 1)
- DNAJC3 (DnaJ heat shock protein family (Hsp40) member C3)
- APLP2 (amyloid beta precursor like protein 2)
- EPS8 (EGFR pathway substrate 8, signaling adaptor)
- SIK2 (salt inducible kinase 2)
- NR3C1 (nuclear receptor subfamily 3 group C member 1)
- RPL4 (ribosomal protein L4)
- NAP1L1 (nucleosome assembly protein 1 like 1)
- CLIC4 (CLIC family member 4)
- KYNU (kynureninase)
- IGF2BP2 (insulin like growth factor 2 mRNA binding protein 2)
- FAM13A (family with sequence similarity 13 member A)
- HSPA5 (heat shock protein family A (Hsp70) member 5)
- JMJD1C (jumonji domain containing 1C)
- EIF1 (eukaryotic translation initiation factor 1)
- RPS3 (ribosomal protein S3)
- EEF1A1 (eukaryotic translation elongation factor 1 alpha 1)
- ABTB2 (ankyrin repeat and BTB domain containing 2)
- ITGAV (integrin subunit alpha V)
- RPL23 (ribosomal protein L23)
- ATP1B1 (ATPase Na+/K+ transporting subunit beta 1)
- SLC7A11 (solute carrier family 7 member 11)
- FOSB (FosB proto-oncogene, AP-1 transcription factor subunit)
- INTS6 (integrator complex subunit 6)
- BNIP3L (BCL2 interacting protein 3 like)
- HM13 (histocompatibility minor 13)
- FAT1 (FAT atypical cadherin 1)
- GOLGB1 (golgin B1)
- GCLC (glutamate-cysteine ligase catalytic subunit)
- FTL (ferritin light chain)
- LRRFIP1 (LRR binding FLII interacting protein 1)
- RABGEF1 (RAB guanine nucleotide exchange factor 1)
- CTNNAL1 (catenin alpha like 1)
- EEF1G (eukaryotic translation elongation factor 1 gamma)
- BIRC3 (baculoviral IAP repeat containing 3)
- RPL17-C18orf32 (RPL17-C18orf32 readthrough)
- CD55 (CD55 molecule (Cromer blood group))
- TNFRSF21 (TNF receptor superfamily member 21)
- PEAK1 (pseudopodium enriched atypical kinase 1)
- SLC38A2 (solute carrier family 38 member 2)
- AHR (aryl hydrocarbon receptor)
- TLE4 (TLE family member 4, transcriptional corepressor)
- FERMT2 (FERM domain containing kindlin 2)
- MARCKS (myristoylated alanine rich protein kinase C substrate)
- HIVEP1 (HIVEP zinc finger 1)
- USP6NL (USP6 N-terminal like)

Decreased expression (100):
SERPINE1, C3, APOB, IGF2, FN1, GPC3, ELL2, NKD1, TRIM26, ACSL4, VPS54, FRMD5, LRMDA, NPAS2, APOA2, PDGFB, GPAM, BMPR2, EML4, EHBP1, ITIH2, MBNL3, RBM39, ZMYND8, MDM2,
HIF1A, RERE, MAP4K4, UBE2D2, ABTB3, GPC6, MALT1, ITPR2, KDM3A, TM4SF1, RBM25, PEG3, SCD, TM9SF3, ICAM1, PTBP3, ABCA1, CFB, SMAD3, PTPRF, TPT1, STAT1, IGF2R, ITGB5, FARP1,
MYH9, B4GALT5, RUNX1, PTPRM, SERPINA3, ABCA5, EPAS1, SLC6A14, SCN9A, HLF, TGFBI, CTNNB1, TMEM123, NEDD4L, FERMT1, A2M, APOE, CHD6, RRBP1, LARP4B, H1-0, CRLS1, MLLT10, PHYHIPL, PTPN12,
STK39, IL4R, RNF213, PUM2, FLNB, RAPGEF5, ZFHX3, DHRS3, ARHGEF18, PLEKHA1, RSRC2, CDK19, MNAT1, ST6GAL1, DIP2B, ARHGEF12, ZSWIM5, ITGA1, CELF1, NECTIN2, CAMTA1, SREK1, PLAC8, ACSL3, MED13L
